Organism: Rattus norvegicus
Source: Enrichr library DrugMatrix
Set type: genes differentially expressed in rat or human cells and tissues after a compound
Resource: https://ntp.niehs.nih.gov/drugmatrix/

Up-regulated or higher (295):
Abcb11, Acaa2, Acadm, Acsl4, Acyp1, Adi1, Adprs, Agxt2, Ahcy, Akap4, Akr1c14, Akr7a3, Ammecr1l, Apcs, Apoa1, Apoa2, Apoa5, Apoc1, Arl8b, Asgr1, Aspg, Tat, Atp5mc1, Atp5mf, Atp5pb,
Atp6v1f, Azgp1, Baat, Babam2, Bcap31, Bcas2, Bola1, Bsg, Btf3, Bzw1, C2, Cdk9, Cdkn1a, Cdo1, Cebpa, Cela1, Cept1, Cfap20, Cfi, Chka, Cisd1, Cks1b, Cldn3, Clk4, Clpx,
Cltc, Cmbl, Cops9, Cox5a, Cox7a2l, Cpt1a, Cth, Ctsl, Cul3, Cyb5a, Cycs, Cyp1a2, Cyp2c22, Cyp3a18, Ddx1, Decr1, Degs1, Dnaja2, Dpyd, Dram2, Eef1b2, Egfr, Ei24, Eif2s1, Eif2s2,
Eif4a1, Eif4ebp1, Emc3, Enc1, Ephx1, Erp29, Etf1, Ethe1, F10, Fabp7, Farsb, Fbxo9, Fmo1, Fmo5, Fzd5, Gadd45gip1, Gars1, Gc, Gch1, Gchfr, Gck, Gjb1, Glyatl2, Gnmt, Gnpnat1,
Gpat4, Grpel1, Gsr, Gsta3, Gstt3, Hacl1, Hadh, Hadhb, Hao2, Herpud1, Hikeshi, Hp, Hprt1, HSD3B, Hsd3b7, Iars1, Icam1, Idh3g, Il6r, Immt, Inmt, Isca2, Itih3, Itih4, Itpa,
Ivns1abp, Klf15, Klkb1, Kynu, Lage3, Lamtor2, Larp4b, Ldha, Ldhal1, LOC679725, Lrp1, Lrp11, Lrpprc, Luc7l2, Lurap1l, Lyplal1, Manf, Map2k5, Marchf6, Mat1a, Mbl1, Mdh2, Mfsd2a, Mgmt, Mgst1,
Mif, Mrpl16, Mrpl17, Mrpl32, Mrps23, Mrps33, Mrps35, Mrps7, Msrb1, Mtch2, Naxd, Ndfip1, Ndufa5, Ndufb11, Ndufb8, Ndufs7, Nipsnap1, Nit2, Nme2, Nob1, Npm1, Nqo1, Nr0b2, Nr1i2, Nrep,
Nubp1, Nudt4, Pbld1, Pcbp1, Pck1, Pfdn1, Pfdn5, Pfkfb1, Pgam1, Pkdcc, Pnpla2, Pnrc1, Pnrc2, Pc, Pold4, Polg2, Ppcs, Ppp1r3c, Prdx1, Proc, Psma2, Psma6, Psmb7, Psmd3, Pxmp4,
Pyroxd2, Rab11a, Rab5if, Rapgef4, Rbm39, Rbp1, Rcl1, Rdh7, Retreg1, Retsat, RGD1561181, RGD1563521, Rnase4, Rnd2, Rnf7, Rnf8, Rpl10, Rpl10a, Rpl39, Rps10, Rps11, Rps17, Rps19, Rps20, Rps6,
Rps8, Rpsa, Rraga, Rsl1d1, Sar1b, Sdf4, Sdhd, Sds, Sec11a, Sec23b, Selenof, Sephs2, Serpina10, Serpina3n, Serpina7, Slc22a1, Slc25a25, Slc37a4, Slc38a2, Slc66a2, Smim14, Sod1, Sorbs1, Spp2, Srsf11,
Srsf5, Ssna1, Ssr2, Stat3, Stmp1, Stradb, Sub1, SULT1C1, Sult1e1, Tarbp2, Tars1, Tbca, Timm23, Tmem11, Tmem205, Tmem256, Tmem9b, Tmt1a, Tob2, Tpt1, Tsc22d3, Tsku, Ttc1, Txn1, Uba2,
Ube2b, Ube2g2, Ubl3, Ugt2b15, Uqcrc2, Uqcrh, Usp5, Vmp1, Vps29, Wdr12, Wfdc2, Xirp1, Yipf1, Ypel3, Zfand6, Zfhx4, Zfp189, Zfp354a, Zfp36, Zfyve21

Down-regulated or lower (305):
A2m, Aadac, Aadat, Abcc6, Acaa1b, Acadl, Acads, Acadvl, Acly, Acox2, Acp2, Acsl1, Acss2, Adh1c, Adipor2, Adora3, Adtrp, Aif1, Akr1a1, Akr1c3, Akr1d1, Alad, Alas2, Alb, Alcam,
Aldh3a2, Aldh6a1, Amfr, Ang, Anpep, Apobec1, Apoe, Apoo, Arap1, Arhgef19, Arl1, Asic3, Atf3, Atp5f1c, Atp5mc2, Atp5mc3, Atp5po, Avpr1a, Banf1, Bckdhb, Bkgd, Bpnt1, Bri3, C1qb, C3,
C4bpa, C9, Ca3, Canx, Cavin3, Ccdc47, Ccl6, Cd14, Cd63, Cdc50a, Cdh1, Cdh17, Cdipt, Chst10, Cisd3, Clp1, Clu, Cmc1, Comt, Copz1, Cox7b, Cp, Cpb2, Cpq, Creg1,
Ctdsp1, Ctss, Cxcl12, Cyp2a2, Cyp2c11, Cyp2c6, Cyp2e1, Cyp2f4, Cyp51, Dab2ip, Ddc, Dgat2, Uox, Dpp4, Dpys, Dus1l, Ebp, Echdc1, Echs1, Eif5, Enpp2, Enpp3, Ephx2, Etfb, Fabp1,
Fads1, Fads2, Fahd2a, Fam120a, Fasn, Fbxw5, Fcna, Fdft1, Fetub, Fgb, Foxa2, Fth1, Furin, G0s2, G6pc1, Gabarap, Gamt, Gclc, Ghdc, Glod5, Gsta2, Gstm1, Gucy1b2, H1f0, Haao,
Hacd2, Hal, Hmga2, Hmgcs1, Hmgn1, Hnrnpm, Hpn, Hrg, Hsd17b2, Hspa5, Hspa8, Hspe1, Id3, Idi1, Ifngr1, Inhbe, Ip6k1, Itm2c, Ivd, Jade1, Kank1, Kcna2, Kdelr1, Kdelr2, Pnp,
Lamp1, Lamp2, Laptm4b, Lcat, Lcn2, Lhpp, Lman1, LOC100125365, LOC120101643, Lrpap1, Lsr, Me1, Mgat3, Mgat4b, Mocs1, Mrfap1, Mrpl15, Mrps16, Mrps5, Msmo1, Mst1, Mtarc1, Mtarc2, Mvd, Mvk,
Myd88, Myh9, Napa, Ncl-ps1, Ndufa3, Ndufb10, Nfe2l2, Nfib, Nlgn2, Nop9, Nos2, Nptxr, Nr1h4, Nsdhl, Oaf, Ola1, Orm1, Osgin1, P4hb, Pabir1, Pah, Pdia3, Pdia4, Pecr, Pemt,
Pgap6, Pgk1, Pgrmc1, Phb2, Pigr, Pitpnb, Pkig, Pklr, Plbd2, Plcg1, Plg, Plpp3, Pmpca, Pmvk, Pon1, Popdc2, Ppp4r3a, Prdx2, Prkd3, Prlr, Prodh2, Prph, Psmb3, Psmg1, Pts,
Pxmp2, R3hdm2, Rab38, Rarres2, Rbm8a, Rcbtb2, RGD1565157, Rnaset2, Rnf10, Rnf130, Rnls, Rps15, Rps3a, RT1-Da, S100b, Sc5d, Scp2, Sdhb, Sec11c, Secisbp2l, Selenop, Septin9, Serpina3c, Serpina3m, Serpind1,
Serping1, Sert1, Sft2d2, Slc10a1, Slc19a2, Slc22a18, Slc25a10, Slc25a30, Slc27a2, Slc38a3, Slco2b1, Smap2, Smco4, Smpd1, Snw1, Sparc, Sptbn1, Srd5a1, St3gal6, Stac3, Sult2a1, Sumo3, Swi5, Tacr1, Tcp1,
Tgm2, Tmcc2, Tmed7, Tmed9, Tmem150a, Tmem176a, Tmem254, Tmpo, Tollip, Tpsb2, Tsc22d1, Tst, Ttn, Txnip, Tyrobp, Ube2f, Ugp2, Upb1, Urah, Urod, Uso1, Vkorc1, Vps51, Vtn, Wdr18,
Wsb2, Xpo7, Ybx3, Zfp36l1, Zfx

Set: Cisplatin-1.17 mg/kg in Saline-Rat-Liver-3d
